Organism: Homo sapiens
Source: Harmonizome dataset LINCS L1000 CMAP Signatures of Differentially Expressed Genes for Small Molecules
Set type: small molecule perturbation
Association: gene-small molecule associations by differential expression of gene following small molecule perturbation
Measurement: gene expression by L1000 assay

Increased expression (19):
ATF3, ADAM10, THBS1, TCF4, OLFM4, KRT13, FGFR3, P3H2, SPP1, TRD, ETS2, KRT15, CASP1, HMGCS2, SRGN, JCHAIN, TSPAN13, NEDD9, 1060P11.3

Decreased expression (8):
- TYMS (thymidylate synthetase)
- IDI1 (isopentenyl-diphosphate delta isomerase 1)
- POLR2L (RNA polymerase II, I and III subunit L)
- TCN1 (transcobalamin 1)
- TPM4 (tropomyosin 4)
- PCLAF (PCNA clamp associated factor)
- BST2 (bone marrow stromal cell antigen 2)
- LTBP3 (latent transforming growth factor beta binding protein 3)

Gene set: BRD-K59036917_2-bromo-N-[3-(butyrylamino)phenyl]benzamide_MCF7_24.0_h_10.0_um
